Organism: Mus musculus
Source: Enrichr library Gene Perturbations from GEO
Set type: genes differentially expressed after knockdown, knockout, mutation or overexpression of the named gene
Resource: http://www.ncbi.nlm.nih.gov/geo/

Up-regulated or higher (254):
1110059G10Rik, 1700049E17Rik1, 2610524H06Rik, 2900026A02Rik, 3830403N18Rik, 4930486L24Rik, 4930519F16Rik, 9930111J21Rik2, Abcb10, Adamtsl5, Adgra2, Adgrf5, Adm, Aff3, Akap12, Akr1c12, Akr1c13, Akr1c14, Ang, Anp32-ps, Ap1s2, Apcdd1, Arhgap24, Arhgdib, Armcx1,
Arxes1, Atp6ap2, Atrnl1, Baiap2l1, BC025446, Bend6, Bhlhe41, Bicd2, Bmp2k, Bmper, Brinp1, Btbd3, C1galt1, Cap2, Capn6, Carns1, Ccn2, Cd109, Cdh13, Cdh2, Cdyl2, Ces1g, Cgnl1, Chek1, Chn1,
Chst2, Chst7, Cited1, Clptm1l, Cnpy3, Col11a1, Col12a1, Col2a1, Colec10, Copa, Cpeb2, Crim1, Cspg4, Ctsl, Cyp2c55, Ddhd1, Dennd5b, Dipk1a, Dkk2, Dlk2, Dusp1, Dusp16, Dusp3, Dusp6, Dynlt2b,
Ebf1, Edn1, Efna5, Efnb2, Endod1, Enpp2, Epha4, Eps8, Ermp1, Etv1, Fahd1, Fam20c, Fam43a, Fat1, Fbxw17, Fgf9, Flt1, Foxc2, Foxn3, Fst, Fxyd5, Fyb2, Galc, Garin1b, Gask1b,
Gm5431, Gm8267, Gnao1, Gnl3l, Gpnmb, Hexa, Ica1, Idi1, Ier3, Ifit2, Inhbb, Insig1, Kat2b, Kdm2b, Klhl2, Krt19, Lama5, Layn, Lbh, Lcorl, Ldlr, Lipg, Lmtk2, Loxl1, Lpin3,
Lpl, Lrch2, Lrrc1, Lrrc8b, Ltbp2, Ly6f, Lyset, Fez1, Maff, Man1a, Mapre2, Mboat2, Mcam, Mesd, Mfap3l, Mfsd2a, Mgp, Micu3, Mindy3, Mkrn3, Mogat2, Mospd2, Mpp7, Msmo1, Mthfd2l,
Mtus1, Mydgf, Naf1, Nap1l2, Nectin2, Nedd9, Neo1, Nid2, Nox4, Npy1r, Tec, Nt5e, Ogfrl1, Otud1, Oxsr1, Parm1, Pbk, Pcdhb22, Pcolce2, Pdgfb, Pdgfd, Pdia5, Peak1, Pfkp, Piezo2,
Pknox2, Plcb4, Plod3, Pole2, Prex2, Prickle1, Prr5l, Prss35, Psmd10, Ptchd4, Ptprg, Ptprm, Pxdc1, Pxk, Rasa2, Rassf1, Rgs2, Rgs4, Rhag, Rnf128, Robo1, Rps6ka5, Rrm2, Runx1t1, Sc5d,
Scara3, Scarb2, Sema3b, Sema3c, Serinc5, Serpinb9b, Serpine1, Spp1, Sh3rf2, Siglecg, Sinhcaf, Slc1a6, Slc6a17, Slco1a5, Slfn4, Slit2, Smoc2, Xdh, Sort1, Srd5a1, St6gal1, Stc2, Synpr, Tagln3, Tent5d,
Tfpi, Tgfb2, Tifa, Tll1, Tmed3, Tmem171, Tmem181c-ps, Tmem267, Tmem60, Tnc, Tnfrsf21, Tnfrsf23, Trpc1, Tslp, Ttc9, Txndc12, Txndc16, Ubqln2, Uchl1, Usp49, Vav3, Vegfc, Wnt5a, Xlr, Zdhhc2,
Zfp345, Zfp367, Zfp521, Zhx2

Down-regulated or lower (346):
1700020L24Rik, A430005L14Rik, Abca5, Abcd1, Abcd2, Abi3bp, Ablim1, Abtb1, Acad10, Acad11, Acadm, Acadvl, Acot2, Acp6, Acsf2, Actn3, Acy3, Adam8, Afap1l2, Ak1, Akip1, Akr1b10, Aldh1l2, Aldh3b1, Aldh6a1,
Alms1, Angpt1, Ank, Anpep, Anxa8, Aoc3, Aplf, Apobec1, Apol11b, Apol9b, Aqp1, Arhgef19, Arhgef2, Arhgef6, Arhgef9, Arrdc4, Arxes2, Asah2, Aspn, Bbx, Bckdha, Blnk, Blvrb, Bphl, C3,
Ca12, Ca13, Ca6, Caps2, Casp4, Casp6, Cavin4, Cbr2, Cbr3, Ccdc191, Ccl2, Ccl5, Ccl7, Cd47, Cd74, Cda, Cdk19, Cdk5rap3, Cdkn2b, Chst1, Cirbp, Clec11a, Clip4, Clk2, Col3a1,
Cotl1, Cpt2, Crabp2, Crip1, Cryl1, Cryzl1, Csad, Csrp2, Cth, Cthrc1, Cx3cl1, Cxcl10, Cyb5r1, Cyp4f13, Ddt, Decr1, Dgka, Dhrs7, Dap3, Dsel, Dubr, Dync2li1, Dysf, E2f5, Echdc3,
Ecm1, Eda2r, Edil3, Eefsec, Egr1, Lbp, Eif5a2, Elovl7, Emb, Emilin1, Eml2, Enpp4, Eola1, Ephb6, Errfi1, Etfdh, Ets2, Eva1b, Exosc5, F8, Fam229b, Fbxl6, Fetub, Fmod, Fsd1,
Fzd8, G530011O06Rik, G6pc3, Gabarapl1, Gas2, Gata6, Gbe1, Gem, Get1, Gjb2, Glt8d2, Gss, Gsta1, Gsta4, Gsta5, H1f1, H2-T10, H2-T22, Hacl1, Hacl2, Has2, Hddc3, Hebp2, Hey1, Ifi202b,
Ifi27, Ifi35, Ifi44, Ifit1, Ifitm6, Ifngr2, Ift122, Iftap, Igfbp4, Igsf10, Il13ra1, Il18, Il18rap, Il1r1, Il1rl1, Il7, Inpp5k, Iqcb1, Irf1, Irgm1, Itga11, Kank3, Kcnj2, Kdm7a, Khdrbs3,
Kiz, Klhl22, Kptn, Krtcap2, Kyat1, Kyat3, Lama2, Lamtor2, Lgals9, Lgr4, Lrrc4c, Lrrcc1, Lxn, Lynx1, Malat1, Manba, Map2k6, Mapkapk3, Matn2, Medag, Hgf, Miga1, Mir18, Mir199a-2, Mir19b-1,
Mir20a, Mir92-1, Miso1, Mlh3, Mme, Mmp9, Mnd1, Pfn2, Mpg, Mrc2, Mrps6, Mt1, Mt2, Myo1b, Nmi, Naaa, Narf, Nat9, Naxe, Ndn, Neto2, Nfkb2, Nfkbie, Nlrp2, Nqo1,
Nsun3, Nupr1, Olfml3, Oma1, Id3, Osr1, Otor, Pbxip1, Pcbp3, Pck2, Pctp, Pcx, Penk, Perp, Pex11a, Pfkl, Phykpl, Pink1, Pla2g7, Plat, Plcb3, Plekhg4, Plxna3, Pold4, Postn,
Ppbp, Ppp1r13b, Prelid2, Prl2c3, Prune2, Psme1, Psme2, Psme2b, Ptges3l, Ptn, Pycr1, Qtrt2, Rab27b, Rab3il1, Rab7b, Rangrf, Rap2b, Rbis, Retsat, Rigi, Ripk3, Rrad, S100a13, S100a16, S100a6,
S1pr3, Samd9l, Sar1b, Sclt1, Scn3a, Scube3, Serf1, Serpinb1a, Sesn1, Sesn2, Sfrp2, Sh3d19, Slc16a4, Slc18b1, Slc26a2, Slc43a3, Slc46a1, Slc5a3, Slc5a7, Slc6a9, Slc7a11, Smpd2, Snord49a, Snord49b, Snx15,
Spon2, Stmn2, Sulf2, Syt12, Tapbp, Tars2, TAZ, Tbc1d32, Tcim, Tcp11l2, Tes, Tgfbi, Tgm5, Tgtp1, Thbs2, Thbs3, Thop1, Tlr2, Tmco4, Tmem134, Tmem176a, Tmem176b, Tmem53, Tmt1a3, Tnfaip2,
Trib3, Trim12c, Trim30a, Trp53inp1, Tst, Ttc3, Ttll1, Txnip, Urod, Usp33, Vamp8, Vldlr, Wdr31, Wdr45, Xist, Ypel3, Zcchc3, Zcwpw1, Zfand1, Zfp518a, Zswim7

Gene list: Kdm2b OE mouse GSE34691 sample 354
Study: GSE34691
